Organism: Homo sapiens
Source: CM4AI KOLF21J CRISPRi Gene Perturbation Atlas, Harmonizome

Up-regulated genes (248):
LAMA4, CPNE4, AQP1, CPLX3, ERFE, ARHGEF15, C3orf38, ETV2, ZC3H11B, B4GALNT1, DRICH1, ASAH1, PHF24, NPIPA6, SMPX, RBBP8NL, CTAGE4, SEMG1, ACVRL1, RNASE9, RGPD4, BPIFB3, CFHR3, TMEM259, PRDM1,
ORM2, S1PR3, SEMA4C, CBLIF, AP3S1, ENTHD1, BUB1, SAYSD1, CEACAM16, ROBO1, MAGIX, CYS1, MGAM2, CFB, CD93, CALHM5, MTMR1, DRD5, ZPBP, GPR50, RP1, LAMA2, GTF3C3, ALX3, SLCO1C1,
FMO2, RSPH4A, RARA, BMP8B, DPP10, AMACR, AWAT1, PDCD1LG2, TEX48, MAMDC4, SQOR, PRSS57, TGM1, BPIFC, BFSP2, EDF1, ZNF423, PIK3C2G, RGS8, KANSL3, UBE2NL, PKIA, CRYGN, SPATA31A1, ZC3H15,
C1orf232, FKBP11, SKOR1, POLR2K, RPIA, CRHBP, CLIP4, GBP6, TEX19, VSIR, TCEA3, LAMP5, SPINK9, SNTN, FCER2, CIBAR2, TRPV3, KLK4, SGK2, SPECC1L, LTF, CDH10, EID1, UBXN10, KDM8,
ARHGAP20, HES2, CSMD1, RFPL2, CFAP53, GAPT, NRAP, SUCLG1, SLC43A1, S100A6, CD177, CHI3L2, C22orf42, ASB4, MYMK, FAM240A, SPN, ARL5C, ERAS, TTC22, VTN, TCF25, TRPV2, ANXA1, RSAD2,
SPACA3, FKRP, DNAJC12, FOXE3, HPR, MYOM3, EMCN, POTEI, HGF, XPC, TMEM117, LRRN4, MRLN, PLIN4, DDO, PRRT4, DAO, RLN1, CEBPA, ASPH, ERFL, KRT222, ZNF311, CATSPERZ, PFDN2,
PSMB7, GPX2, SPATA25, GABRD, KLF1, FADS1, B3GNT4, FYCO1, MISP, ADRB2, DEFB1, BCO1, BRDT, LOC124900192, RAD9B, NRG1, DNASE2B, MCM2, TRPC7, PXDN, FGFBP1, MEPE, APOBEC4, CDKN2A, SLCO1B1,
CCDC38, NFAM1, ERICH6, MPIG6B, OR51L1, ADAM2, METTL22, S100Z, POPDC2, DKC1, XKR3, ACOT4, REM2, TMEM270, HAPSTR2, GSTT2B, SPATA22, SAMD15, GYPB, MPZL2, PITX3, RGS11, TBC1D3L, VPREB3, RHO,
ETV7, BRINP1, GABRA1, KLHL35, WARS2, VWA3A, A1CF, OASL, PHOSPHO1, CDKL2, SLC38A10, NRIP2, SYNM, TIMP1, LMOD3, ITGBL1, RIIAD1, UCP1, FNDC1, COLEC10, STMND1, GOLGA6L4, THRSP, TRIB1, SULT1E1,
F5, VTI1A, CCDC170, HSD3B1, KLHL22, HEPN1, PDCD6IP, FADS2, TRIL, ADCY4, WFDC11, PCDHGA3, DNAH5, ATP5MC2, DDB2, UFSP1, STAP1, PTGDR, WNT2B, ANKRD33, SCN7A, TMEM39A, CES5A

Silenced gene: BCL11A
